# BRD-K83972459_-666_HEPG2_6.0_h_10.0_um

Organism: Homo sapiens
Source: Harmonizome dataset LINCS L1000 CMAP Signatures of Differentially Expressed Genes for Small Molecules
Set type: small molecule perturbation
Association: gene-small molecule associations by differential expression of gene following small molecule perturbation
Measurement: gene expression by L1000 assay

Increased expression (59):
- 1060P11.3
- ACSL1 (acyl-CoA synthetase long chain family member 1)
- ACSL3 (acyl-CoA synthetase long chain family member 3)
- AFF1 (ALF transcription elongation factor 1)
- AKAP8L (A-kinase anchoring protein 8 like)
- ANKRD10 (ankyrin repeat domain 10)
- ARID4B (AT-rich interaction domain 4B)
- BASP1 (brain abundant membrane attached signal protein 1)
- BCL6 (BCL6 transcription repressor)
- CALM1 (calmodulin 1)
- CCNG2 (cyclin G2)
- CDKN1C (cyclin dependent kinase inhibitor 1C)
- CLCA2 (chloride channel accessory 2)
- CLU (clusterin)
- FDFT1 (farnesyl-diphosphate farnesyltransferase 1)
- G6PD (glucose-6-phosphate dehydrogenase)
- GABARAPL1 (GABA type A receptor associated protein like 1)
- GOLGA8A (golgin A8 family member A)
- GRN (granulin precursor)
- H1-2 (H1.2 linker histone, cluster member)
- H2AC25 (H2A clustered histone 25)
- H2BC12 (H2B clustered histone 12)
- H2BC12L (H2B clustered histone 12 like)
- H2BC21 (H2B clustered histone 21)
- H2BC4 (H2B clustered histone 4)
- H2BC5 (H2B clustered histone 5)
- H3C10 (H3 clustered histone 10)
- H4C8 (H4 clustered histone 8)
- HERPUD1 (homocysteine inducible ER protein with ubiquitin like domain 1)
- HMGCR (3-hydroxy-3-methylglutaryl-CoA reductase)
- HMGCS1 (3-hydroxy-3-methylglutaryl-CoA synthase 1)
- IDI1 (isopentenyl-diphosphate delta isomerase 1)
- IGFBP2 (insulin like growth factor binding protein 2)
- IRS2 (insulin receptor substrate 2)
- KDM5A (lysine demethylase 5A)
- LAMP2 (lysosome associated membrane protein 2)
- LIMCH1 (LIM and calponin homology domains 1)
- MAFB (MAF bZIP transcription factor B)
- MSMO1 (methylsterol monooxygenase 1)
- N4BP2L2 (NEDD4 binding protein 2 like 2)
- NEB (nebulin)
- PILRB (paired immunoglobin like type 2 receptor beta)
- RAB4A (RAB4A, member RAS oncogene family)
- RGS2 (regulator of G protein signaling 2)
- RSRP1 (arginine and serine rich protein 1)
- SC5D (sterol-C5-desaturase)
- SCGB2A2 (secretoglobin family 2A member 2)
- SCML1 (Scm polycomb group protein like 1)
- SIK3 (SIK family kinase 3)
- SQLE (squalene epoxidase)
- STXBP1 (syntaxin binding protein 1)
- TACSTD2 (tumor associated calcium signal transducer 2)
- TM7SF2 (transmembrane 7 superfamily member 2)
- TOB1 (transducer of ERBB2, 1)
- TSC22D3 (TSC22 domain family member 3)
- TUFT1 (tuftelin 1)
- UGCG (UDP-glucose ceramide glucosyltransferase)
- WDR37 (WD repeat domain 37)
- ZBTB18 (zinc finger and BTB domain containing 18)

Decreased expression (31):
ADAM28 ALDH5A1 ANXA4 BZW2 CCDC86 DCK EVI2A FCGBP FHL2 GBP1 GBP2 GPX2 GSTO1 GUCY1A1 HSD17B11 ID1 ID3 IFITM2 IFITM3 ISOC1 MAN1A1 MCTP1 MXRA5 POLE2 PRR7
SPINK1 SRC STEAP1 TFF2 TMC5 VCAN
